Epothilone-A
Homo sapiens, Enrichr library LINCS L1000 Chem Pert Consensus Sigs

Set type: genes differentially expressed after treatment with a drug or compound
Resource: https://maayanlab.cloud/sigcom-lincs/#/Download

Up-regulated or higher (242):
KMO, APOC1, TSLIG3A, WT1, TTK, STK10, CST7, ABCG2, SCUBE2, ZW10, TARP, NASP, SQOR, CENPF, CTSW, KIF20A, TIMM13, PLK1, TMEM248, CRISP3, BUD23, ADAMDEC1, SSB, CEACAM7, GAL,
CXADR, LRRC59, KIF23, RUBCNL, DEPDC1, PDZD8, S100A12, JPT1, LARS2, MAL, ASRGL1, SCN3A, ELOA, JCHAIN, KLK2, SERPINA1, NPTX2, RAD23B, MS4A3, ZC3HAV1, SERPINA3, SH2B3, NARF, EBNA1BP2, PCDH9,
CCL20, ALCAM, CXCL2, PRKACB, PTX3, MKI67, ZC3H4, CAPN1, CCL5, UBAP2, STMN1, ECPAS, SLPI, MPHOSPH6, LTF, MTUS1, ALOX5AP, MT1G, NTS, CDCA8, ALDH5A1, FAM171A1, MT1M, UBE2S, ASPM,
C3, MTIF2, CP, HMG20B, CD27, GMPR, UTP14A, NANOG, UPF2, LTB, BTG3, CYP24A1, CDC20, ST6GAL1, CASP10, KYNU, THSD7A, GABRP, MT1E, ZFP36L2, ITGB3, WIF1, CPA3, KLK3, SYNCRIP,
FUS, RGS10, U2AF1, CXCL8, JMJD6, LEFTY1, KLRK1, CAV1, STAP1, MT1F, CD69, CXCL3, MT1H, DDX39A, CDKN3, PODXL, NELL2, USP7, DIRAS3, ACTN1, EPCAM, AURKA, TRAPPC3, LCK, SNX10,
GRWD1, CCDC86, PRG2, PTTG1, MYB, KCNN2, NVL, CDH1, PIEZO1, S100A7, SPAG5, DNAJC7, FTSJ3, PRPF19, ARHGAP15, CX3CR1, TNFRSF17, APOBEC3B, CNOT4, TARBP1, S100A9, CCNB1, CLDN8, RARRES1, NAT1,
STAR, PBK, CHGB, RPL36AL, PHACTR1, RRP1B, LRRFIP2, FKBP11, BAMBI, SFPQ, HMMR, CAV2, LCN2, TUBB6, GSR, RUNX3, CCDC47, MCM3AP, SERPING1, DOCK4, NDC80, COCH, MALL, GPRC5B, TPSB2,
PRTN3, BIRC3, TRIM14, OLFM4, CXCL1, BCL2A1, CCNB2, TPSAB1, HIRA, AEBP1, CYTIP, KIF14, CCNA2, MYO5A, QRSL1, CD38, KRT5, MAP4K4, ITGA6, SLC26A2, TCL1A, MAVS, PRKAR2B, FCGBP, THBS1,
ACSM3, BCAT1, CCR7, FTH1, PSMD1, SPAG9, PRKCA, APOD, UTP3, UROD, BUB1, PADI2, ZWILCH, TCF7, MBTPS1, MMP7, LIMS1, CD14, GNL2, CDC123, MFAP3L, SPR, ZBTB24, SPTBN1, MMP9,
ODC1, PSME4, MT1HL1, CD8A, TSPYL5, SLC39A8, LSM7, DLGAP5, ALOX5, UCHL1, STEAP3, TPX2, CSGALNACT1, KPNA2, GZMB, CXCL5, DNAJC2

Down-regulated or lower (247):
EIF6, HILPDA, MB, RGL1, ASNS, RNF128, ADAMTS5, ADGRL2, PTHLH, PTGIS, ARMCX2, DNAJA3, UBE2C, TIPARP, WLS, HOPX, GSTM3, PTPRE, COL3A1, GPX3, UBE2N, TOP2A, TMEM267, FOXF1, IER2,
MAN2A1, ERGIC3, LGALS1, KRT7, TPBG, MOSPD1, DDIT4, DUSP6, GAS7, TFF3, TOPBP1, BICC1, CCNB1IP1, HSPB8, CPNE1, MGLL, SHMT2, PLTP, GAMT, SLC17A3, CCNE2, SPATS2L, EGR3, ADO, ASPN,
SPRY1, FHL2, PDZRN3, GATM, LGALS3BP, DPYSL2, PAIP1, GREM1, MBP, KDELR3, TM2D1, ANAPC13, FOXN3, MTMR11, KDM3A, PLPP3, CAVIN3, DACT1, UCP2, CRIP2, CREB1, LRRC17, AKR7A3, ACTA2, ALDH6A1,
UBE2A, ATF3, PTP4A3, MSMO1, CPE, TSC22D3, MMP2, NREP, LOX, CD46, HADH, TMEM176B, TRAM1, PLCB1, INSIG1, CALML3, HMGA2, FZD2, PXDC1, EGR1, PPIC, LIMA1, SLC67A1, POSTN, IDH1,
EIF4EBP1, LYZ, AKR7A2, TRIO, CCNG2, FMO2, RAB5IF, TRIB3, PHACTR2, MYC, RHOBTB3, COXFA4L2, PDE1A, PSCA, DDR2, RBP1, PPP1R3C, MARCKSL1, THBS2, CDKN1C, SPRY2, HBB, SIAH2, TMED10, DUSP11,
IGFBP2, GPC3, HOXA5, MFAP4, EMX2, ALDH3A2, FZD6, PHKA2, CAP2, PLXDC1, GPR20, ENAH, GUCY1A1, UBE3B, RNF24, CAMK1, DUSP5, MN1, PRDX2, SRP9, MYBPC1, SOBP, EGR2, LRIG1, AKR1B1,
PCDH17, FXYD6, P4HA2, SLC38A1, BACE2, HMGCS1, KLF2, MFAP2, LY96, NECAB3, MXI1, GDF15, RRAGD, PHGDH, PDE2A, STX10, SST, GAREM1, MOAP1, GSTT1, ID4, COL5A1, HES1, COL15A1, ATP6V1D,
MLLT11, HBP1, STK39, SUB1, CD34, AURKB, AKR1B10, TMEM165, PITX1, PHYH, VPS72, SLC25A24, TNNT1, GOLGA7, AGT, TRIB1, SKAP2, CD58, BHLHE40, ANKRD10, ATP1B1, NET1, STC2, MID1IP1, BRIX1,
TUFT1, PDZK1, AP1S2, TBX3, AHR, CDCA4, SLC37A4, TPPP3, ACO1, SLIT2, EFNB2, SLC6A8, BST2, MDFIC, ANO1, TRPC1, FGL2, BTBD3, LY6E, GSTA1, SLC2A10, ASPH, TMEM45A, CYB5A, ARHGEF40,
WEE1, SLC27A3, PNMA2, ZSCAN18, PLAT, ATP2A2, HLA-DPB1, PRELID3B, MTRR, FABP7, TSPAN5, HSPA6, SGCE, HLA-DPA1, APOLD1, ACKR3, TM4SF1, FOXJ3, CDK1, TMEM176A, SDC4, CST3
